Set: AD-51-SS86_10uM (part 2 of 2)
Species: Homo sapiens
Database: Harmonizome dataset NIBR DRUG-seq U2OS MoA Box Gene Expression Profiles
Description: Dose=10uM, Ack1 inhibitor 37, ACK tyrosine kinase inhibitor targeting TNK2 (Novartis, 11684994)
Link: https://pubchem.ncbi.nlm.nih.gov/compound/11684994
Set type: drug perturbation
Association: gene-drug perturbation associations by differential expression of gene following drug perturbation
Measurement: gene expression by RNA-seq

Decreased expression, continued:
METTL22, STAM2, SLC30A3, ATXN7L2, EPB41L3, SHQ1, GGA3, KAT2A, EARS2, PTPN21, PYCR1, FBXO31, SRP54, MKI67, MED24, TENT4A, C11orf68, HOXC9, CUEDC1, GPRC5C, SAP130, NBAS, PRRC1, ZNF213, GPR108,
MAP1LC3B2, PIK3R3, CDC42, TUBA4A, IARS2, RAB34, KLHL36, HIBADH, SPACA9, TGIF2, COA7, CDK18, PRMT1, FARP1, NCOA1, MAPK9, BAG6, NUB1, GTF2IRD1, MYCBP, CREB5, IRF2BPL, CRABP2, GNPDA1, C1QL1,
CLTCL1, ZNF689, YWHAH, IFITM3, ZNF771, ZNF821, RSPRY1, SCX, TMEM242, FST, KCTD21, KHNYN, FAM185A, MCM5, MAGEF1, TXNDC11, COL6A2, EPS8L2, HNRNPC, TP53INP1, PELO, COQ6, GTF3C5, PRAME, CC2D1A,
GPRIN1, CCNJL, AFG3L2, CES2, PPP1R18, STYXL1, LRRC20, WNT6, RAB29, STK38, GPT2, TBP, PTPN9, LY6K, SIRT2, PGP, SCARA3, PRXL2B, MBTPS1, RBM14-RBM4, ADGRD1, SRRM5, HAPLN1, LTO1, BIRC7,
ECHS1, TBC1D10A, ZBTB47, TSLIG1, FTO, DOC2A, DCUN1D1, CDC123, TOP2A, ETV2, SKIL, ATG2A, PTPRA, ADAT3, ANKRD13B, SMYD3, C22orf39, CGGBP1, TTYH2, ETNK2, MOGAT2, CDKN2D, CDC42BPA, PPME1, SUGP1,
DYNC1LI1, RGMA, PSEN1, SMARCB1, NSF, AKIRIN1, ZNF71, SARNP, NIT2, TRAF7, TEPSIN, ARCN1, PREX1, HIGD2A, PDHB, AP2B1, NDST1, CHCHD1, ACCS, ENKD1, CCDC9B, ARF3, WAPL, MRPS16, BCL2L1,
CCND3, PLEC, DEAF1, FGD1, SV2A, ANXA6, TMX2, THSD8, SLC25A22, SDC1, LRFN4, TUBA1B, GUF1, ATXN7L3, TMEM91, APTX, MYD88, SZRD1, COPS7B, KPNA6, FZD9, NOSIP, MRPL4, SNX11, ANAPC1,
RPL8, ARMC8, THRA, BET1L, ATP5MC1, SRRM2, ALG2, VPS41, PFKP, IFRD2, NAIF1, NRBP1, C4orf46, CHLSN, PYCR3, PPP2R5C, CCDC43, ARID5A, CELSR3, GIPC1, CTSL, UNC13B, DZIP1, SLC67A2, ABCF1,
CAMK1D, TMEM51, GLI2, TSLIG3C, PXMP4, FSTL1, ARL8A, GRIPAP1, TAF6, HOMER2, GFER, EIF4G3, RAB14, GRPEL1, QSER1, DISP2, DHRS13, ZNF205, MAFG, FBXO42, UNK, AREL1, SPAG5, USP20, SEC22C,
TMEM161A, PHLDA1, SDK1, BRICD5, MKRN1, HSPB8, C9orf85, CADM1, ADA, MCM8, UBR5, RUNDC1, ASAP1, CCL26, ERN1, NOB1, SAP30L, STARD4, ALKBH7, FOXF2, TTLL10, BTRC, NUDT16L1, PLAC8, HEATR6,
RASSF4, PPP2R2C, TWNK, MTMR9, TCTA, FKBP15, EPHB4, ZNF331, MRPL38, WDR62, LTBP3, CEBPG, COG1, COL4A2, RBSN, CLIC3, OGFR, BOLA1, DARS2, WFS1, RPS9, RBM42, RBCK1, KCNMA1, PBXIP1,
SYNGR3, NADK2, MRFAP1, RPS6KB1, EPN2, RLIM, MNT, CCDC71, ZMIZ2, ZDHHC6, NR1H3, XPO6, DMWD, DGAT1, USP36, ADIPOR1, TTLL4, SLC61A1, ACOD1, NTM, IFNGR2, MPST, C1orf50, RMP64, PAFAH1B2,
NAA10, CHMP1A, PHF19, CDKN2C, FPGS, TARS2, LEMD2, CREB3L1, MOCS3, IMMP2L, MCRS1, ZBTB48, RPS27, PTPN14, FGFR1, RGS19, CCDC50, XRRA1, TSG101, TRPV4, LAMC3, MEAK7, ABHD14A-ACY1, OGA, PPDPF,
PLXNB1, PLEKHM1, ARHGAP31, ITCH, NDUFS1, MAPK8IP3, EIF4G1, LRRN1, INO80, NUPR1, MARCO, GADD45A, ZCCHC10, CASTOR2, GSK3A, CMC2, FOXP4, PHF21A, ISG20, LIMK1, HDAC8, HAPLN3, EEF1AKMT4, ZFP90, CDR2L,
EMG1, STX1A, GTF2IRD2B, ARHGEF39, LARP6, MTUS1, ACBD6, SNRPG, SRF, MPRIP, MRPS10, IFT122, CCDC174, TMEM259, IMPDH1, GEMIN6, GPX4, PKN3, SH3RF3, CCDC88B, PGRMC2, DDX27, CLIP3, POLR3E, RIOX1,
SRP68, ZCCHC24, SFI1, EXOC4, C6orf120, SLX1B, NUMBL, NCAPH, ITSN1, DNAJA3, KIF20A, DNAAF2, IMP4, THAP3, SPC24, BBS7, SNX6, KLF3, TEFM, SLU7, REXO5, BRCA1, MAP3K3, SOX4, HACD1,
NQO2, ARHGEF17, ELMO3, YAP1, SLC9D1, ZNF467, INPPL1, PRKRA, ARHGAP17, VANGL1, UBE4B, EIF4H, ITGAE, EP300, DNLZ, DCAF5, FAM110A, VPS26A, NPRL2, HECTD3, RIN1, CEBPD, RASSF1, SLC25A23, TMOD3,
BORCS8, OXA1L, TRMT10C, MED25, RNF213, TMCC2, UIMC1, MYCBP2, VPS35L, MAST2, TCEAL6, DPH5, PHLDB2, SAMHD1, SEMA6B, CIB2, RAB35, KANSL2, CTR9, ELF4, KLF13, LMO1, CASTOR1, MOB3A, PKN2,
POGZ, MCCC2, MOB4, MCM10, ENDOG, PARD3, SGF29, MAGEC1, TNIP2, PFKL, RSBN1L, UQCRFS1, RAP1GAP2, TRMU, SND1, MED15, CHST6, TULP3, DDX60L, TCP11L1, DYNC1I2, FBXO33, FKBP1B, PACSIN2, CPSF4,
CYTH1, EHMT1, CENPF, RNF126, WWOX, PDAP1, SLC9A8, RHOQ, FUZ, POM121, NOP58, RABEPK, NCALD, SIK2, G3BP1, EHMT2, CNOT11, UPP1, PABPC1L, KRIT1, KDM5C, SORD, KIF23, USP48, FSCN1,
MAP2K2, PRMT2, NFATC3, ZNF83, ZSWIM7, RBM4B, ABHD6, PDE2A, PTCD3, RTN4RL2, ADRM1, BCL7B, GDF15, MIB2, NOTCH3, SMAD6, TEAD2, BIN1, TICAM1, NFX1, FHL2, ATP5F1D, PPP1R14C, RABL6, GADD45GIP1,
CCDC74B, KLHL12, CBX4, METAP1, SPAG7, NASP, TADA2B, TUB, ZSWIM1, LARP4, LSR, LRRC58, RRM2B, COPE, RMI2, C6orf89, SULT1A4, DUSP8, CLPB, TBPL1, NPHP4, NOP9, BLCAP, FGF21, MLH1,
SAPCD2, ZNF592, KAT7, SAAL1, IKBKG, C16orf95, C20orf96, ATP11A, AAK1, PPP1R37, ASAP3, PPCDC, SIX5, SFSWAP, SMAD5, HDAC6, ACTR1A, MLEC, SMURF2, NDUFA8, TMEM69, CFDP1, MAGEA1, FGF23, SPTY2D1,
BCL7A, KDSR, ZWILCH, USP34, TBL1XR1, MARVELD1, PCGF1, FIZ1, METTL1, IFT43, MAP3K20, MORF4L2, MYO10, PRADC1, PRDM11, TBC1D22A, NCKAP5L, DCTN6, SSH3, GAS2L1, ERBIN, CBX8, AK1, CROT, PCYT2,
ZSCAN29, DYRK2, SIRAL2, WSB1, MAN2A1, PITPNB, TUT4, FNDC3B, ADAM15, NPEPPS, PLCE1, OSMR, XYLB, RCOR3, SDHAF1, TUBB2A, TAF6L, RAD21, DNAJC30, PDP2, CRTAP, ANKH, MBD1, TRIM25, KIAA0319L,
PPP4R3A, SNAPIN, MAPK11, ALAD, SLC35E2B, CATSPERH, ACSF2, MCF2L, LYRM4, CENPL, SMURF1, JSRP1, ZER1, HYLS1, PLXNB2, ASS1, TSTD1, STRBP, SLC38A10, ZCCHC3, SLC39A13, E2F6, LANCL2, MDN1, NOTCH2,
LMTK1, SACK1G, PLCB2, SCYL1, ECM1, CTCF, FBXO7, TBC1D9B, HDAC7, PMPCB, COPZ2, USP19, RNASE3, UQCRC2, DERA, NCBP2, CYFIP1, CUX1, DHX36, PLEKHG4, TOX4, HMGCR, PPP2R1B, RIMKLB, SCLY,
MORC2, DCTPP1, NBPF26, SEL1L3, RBBP5, VLDLR, DPYSL5, MAD2L1BP, ALDH3A2, SPARC, ILDR2, RUNX2, PLSCR3, TRAP1, RSRP1, DCAF4, GRSF1, CRTC1, HOXC10, EME1, TSPAN14, LARGE2, TAB2, TMEM92, ALDH6A1,
RCCD1, CREBL2, TRPM4, NAXD, CEBPB, HSD17B1, TERF2, DPCD, POLR3C, PHKG1, NDUFA10, SLC41A3, ZNF695, DCAF15, MED28, FMC1-LUC7L2, AKR1C3, KBTBD4, ZNF512, FASTKD5, ST3GAL5, G3BP2, SURF4, CD99, RAB5C,
EXOSC10, DCHS1, ATP9B, AURKAIP1, RPS14, SLC39A10, SH3PXD2B, TSPAN10, DR1, PHYH, BABAM1, GPR75-ASB3, UBOX5, RFX5, LDLRAD4, PKM, SETD5, HSPA12A, ALKBH6, CCL3L1, ZBTB35, STN1, FKRP, SYCE1, FAM91A1,
UNC93B1, SLC25A51, PRICKLE2, SF3B2, HSH2D, GDE1, KIFC3, RHOB, ALKBH2, TMEM248, TCF12, ZFP41, ZFHX4, CRTC3, WDFY3, GSE1, HMX2, GALNT14, RNPEPL1, SPPL2B, GORASP1, SEC61B, SEC16A, L3MBTL2, EPM2AIP1,
CDH24, COA3, FBXW9, NME7, DMKN, TASOR2, PHF10, THAP4, NRTN, CHEK2, SF3A3, EIF2AK2, ABHD8, PTPRN, TOR1AIP1, NUDC, STK17B, SP140L, PLAC9, PIP4K2B, CDAN1, ZKSCAN2, DOLPP1, APBB3, TIMM23,
SOCS1, VASN, FYCO1, D2HGDH, SLC7A11, DCXR, ZIM3, COPG1, TBL3, YLPM1, DHRS7B, HOXA11, RBPMS2, TBC1D2B, SFPQ, NOL9, SRSF9, TJP1, NRBF2, DUSP11, RECK, MFHAS1, POLE4, TMEM234, CKAP2L,
EML4, ELMOD3, JOSD1, BTG2, PRRT3, ASRGL1, ODF2, TFAM, RBM19, ACOX1, SAMD4B, CPPED1, PRPF38B, NUDT2, STARD8, PGM3, FKBP9, HDDC2, ANO8, ATXN2L, GJB3, BAIAP2, RAB21, ATP13A2, WTIP,
CHST14, SWSAP1, ATF3, CENPP, ANKS6, NAXE, MMP23B, IREB2, COX10, TVP23C-CDRT4, TRRAP, OAF, IKBKE, ARHGEF19, LASP1, STAG2, SF3B3, TMEM63A, ATG4D, UGP2, CXorf38, C15orf61, NDUFAF2, ANTXR1, SMAD7,
RIPOR2, DDX39B, DCLRE1C, IFT46, SYT17, SLC25A29, ZNF766, ZSCAN21, HOXC13, HINT3, RFC4, EWSR1, CDC42EP3, TMEM120B, SFXN3, SHROOM1, ADGRA3, SMG1, RBM8A, BCL9, FBXO21, KCTD5, SOAT1, MANEAL, NCOA6,
TAF1C, KLC4, ANKRD13D, MAU2, KLHL18, CDK6, RHPN2, SURF6, STIL, SMG6, STOML2, SPATA24, MSRB3, SPPL3, GMPPA, PHYKPL, B4GALT7, IFT38, LSM14A, MAP4, TMEM201, ETFB, PLBD2, ALG12, GP6,
RAB3IL1, TLE5, TUBGCP2, EIF2AK4, POLE2, ARHGEF10, PTPRF, NUP54, ARHGAP19, ANXA11, HOOK2, DDX56, QSOX1, ZHX3, MIURF, DLGAP3, MFSD2A, POLG2, MED13, MTDH, MRTFB, SEC13, AARD, NGEF, OSBP2,
CWC25, BEX2, PPRC1, VPS25, HPS6, PRMT7, GPM6A, CCNG2, KMT2B, PPP4R1, TLE2, DVL1, KPNA4, ZNF667, PNISR, TPM4, SLC25A24, PLEKHG4B, ITFG2, NELFB, PHF5A, MRNIP, NRAS, ZC3H11A, TIMM17A,
ICE2, LUC7L2, FAM219A, TAF7, CCND1, ANKFY1, PRKCA, MTAP, SPC25, SFRP1, OGFOD1, ASH2L, EXD3, S100A3, CD276, DUSP22, ABI2, CAMTA1, UBE2D4, RBM15, SLC23A1, CAND1, HBS1L, PDLIM3, EIF1B,
JMJD7-PLA2G4B, NAB2, ZDHHC7, SMIM44, UBE2L5, COQ8B, KCTD7, SLC8B1, ZNF317, PGM5, LCAT, CHKA, ECHDC1, RAB11FIP1, RHBDD3, FBXO25, ERVK3-1, CDC16, USP24, RMND1, PDE4DIP, GLIS2, ZBED8L, BTN2A1, GPBP1L1,
CREB1, KCNN1, MSLN, HMMR, DOLK, ELL, NFIL3, SELENOT, GIGYF2, ATXN10, METTL2A, CPT2, PRPSAP1, CDC25C, KTI12, EXOSC8, BMP4, DERL1, SEMA4C, KIF13A, SPTLC2, DIPK1A, CHKB, PCBD2, FARP2,
SGSM2, MAPKAPK3, SLITRK5, RAB3GAP2, TRAPPC10, PSME4, SUGCT, PILRA, RSF1, KANSL3, AGTRAP, PLTP, ADORA2B, SYVN1, HOXC6, COX7A2, VRK3, ZNF232, MAP2K7, SACK1D, MITD1, RBM39, ZFP91, PKD1L2, FXYD5,
LRRC3, TMEM179B, ZSCAN5A, SRSF7, PRR3, RGCC, GPR39, NCOR1, CUTC, HILPDA, EXOG, DTX3, CYCS, ARAP3, PSMD13, TANK, PDE7A, NUFIP2, AP5M1, PTAR1, C14orf119, PRKCD, CALM3, TM7SF3, ARGLU1,
SLCO3A1, DGKD, ANP32A, PIMREG, B3GALT6, CEMIP2, DPP9, SECISBP2, ADO, HSPB2, PRPF4, FSTL3, CYB5B, MFSD12, CDH4, XPNPEP1, NAA30, RBPJ, HOMER3, HJURP, SMIM8, TP53BP1, ZNF574, SCYL3, LIF,
HINFP, KCNK5, DDX39A, AEBP1, RNF123, SAE1, EFR3A, TRIM3, ABCC5, NUCB2, MPP2, METAP2, FLOT2, TMPRSS5, ZNF549, RANBP2, NPRL3, FXR2, SART3, STX10, ATP13A1, CSDE1, VPS26B, PNPO, PDGFRL,
KLHL22, ZBTB22, ATP8B2, TM2D2, MRPS18A, ADD3, REV1, MRPL23, JUN, SMIM10L1, MAGT1, CUL9, COA8, R3HCC1L, GTF2H1, ZSCAN9, IFNGR1, ZNF260, BEND7, ZC3H18, KIRREL1, CRAMP1, UTP25, LARS2, S100A9,
SPCS2, UBE2L3, SLC2A3, STK39, WDR27, ZNF426, NUP155, TCTN2, IFT140, RABEP2, OS9, CERS6, PRIM1, RIC8B, EIF2S3, ADORA2A, VEGFB, TIMM22, UBR7, NFS1, WDR83, RHBDF2, MB21D2, DMAC2, DBNL,
MPHOSPH10, ERGIC1, STX6, PPP4R3B, ALS2, ORAI3, ISY1-RAB43, STRN, DIP2A, MDM4, WDR25, COQ10A, PSME3, RABL2B, CMAS, ITPR3, KIF4A, AKIP1, RNF103-CHMP3, LAMC1, PAXX, ZFHX3, PRR14L, SCFD2, GOPC,
PRR12, RAB4A, IL13RA1, SMOX, AK8, RASGEF1C, SNX7, C1orf159, PPP3CA, GNPTAB, EID2B, BTBD10, TXNDC5, ZBTB7A, FBLIM1, MAFK, HOXD9, DYNLT1, GABPB1, TIMCC, PPIC, MAP2K4, SRXN1, NIFK, SNAP47,
ATG14, B3GNT4, EHD3, DNAJA4, URB1, FAABTP, TM9SF1, IWS1, SLC12A6, TUSC2, MLPH, UBQLN4, PNPT1, PRR7, CRLF1, SCMH1, BICRA, PDZD8, CTNNA1, ATP2C1, GEMIN8, LRFN3, STX7, ZSWIM8, SUSD1,
TENT5B, PPM1A, TP73, TYSND1, POLR1A, MBOAT7, PPFIA1, TP53, POLGARF, DPY19L1, ATP11B, ERV3-1, CALN1, WDR91, GOLGA2, NUDT11, SLC71A2, SCHIP1, TMEM271, MMP2, GRK3, MKNK2, OSBPL9, TRIM39, IP6K2,
ATP6V0E2, LANCL1, ATAD5, ALKBH4, PANK4, TRIM13, NOP10, SEMA4F, RNF135, PDGFC, PRR5-ARHGAP8, EMC6, SEC61A2, ZNF692, SEMA4D, RNF8, KIAA1671, PFKFB4, COG3, MMP16, RAP1GDS1, MEN1, HMGXB4, CSRP1, CDYL,
CAPN15, GON7, MROH6, PAFAH1B1, NSG1, RHOC, UTP18, MMP19, LSM2, DHRS1, ZFR, PCYT1A, HERC6, NAT8, ACO1, MGST1, ABCB8, VPS9D1, NMU, FERMT3, HEMK1, CASKIN2, GINM1, CNTROB, SMG7,
TUBGCP6, RIMS4, TCF19, SLC27A3, HIP1, FAM53B, EXOC7, SYAP1, FAM20C, VEGFA, UACA, EFTUD2, MTHFSD, CGREF1, VPS37D, EXTL3, FTL, SNX18, TCF15, DIS3L, RGS16, GTF2H4, VDAC3, TRIM5, FUS,
SLC68A1, DEDD, PRKCSH, DUSP16, LIPE, FCGRT, PEX5, LRCH3, EPHX1, AGGF1, BRSK1, CTNNBL1, YIPF3, TMEM106C, MRPL46, GPX7, AMOTL1, AK4, PTPRG, TMED2, SLC35B4, SMARCAL1, UTP20, MANBAL, ATAT1,
MINK1, CCDC3, ACP6, OCEL1, GINS1, FBXL3, MED29, POLM, RNF220, KLC3, TMEM33, CAMK4, GALNT17, ENDOD1, YIPF1, SGCA, MYO1E, LSM14B, INPP5E, MYOM2, ZFAT, EHD4, SLC35D4, GLYR1, MAP3K7CL,
RANBP17, EYA3, MAGEH1, CCDC28A, SRSF1, EDIL3, HEXIM2, TCHP, GNG4, YWHAG, FBXO46, MAP3K2, MIGA1, GMEB1, TTC12, CA12, COL8A1, C21orf58, ACLY, MVB12B, TGIF1, GNAQ, FDX2, TM7SF2, BARD1,
ARPC1B, SHF, CALM2, SDR42E1, ELAC1, APPBP2, ZNF672, FZD1, EFR3B, ZC3H12A, ZSWIM4, HSPG2, CBL, MED7, MPC1, UQCC1, RBM48, NCAPD3, RRAGC, EDC3, EMSY, SNIP1, C19orf44, YY1AP1, SPIRE2,
GET3, AP1G1, PBX1, ZDHHC14, DBN1, ERC2, ETS2, METTL27, IFNAR2, RPL36A, BTBD2, DENND4B, SLC6A9, MLLT11, AP5S1, TRAF3IP2, CDK2, PRDX5, FAM174C, PHRF1, TSPYL1, HARBI1, CACTIN, MXRA7, MESP1,
DNPEP, ZNF250, FAM187A, NFIB, GREM1, TMEM101, DCPS, TAB1, SLC3A2, CEP85, PXMP2, IL2RB, NEIL3, RBMS2, TTC39A, UBP1, TOP1, DPF2, ZNF358, TRMT10B, COX18, ZNF671, TMEM39B, TMEM97, PGF,
SLC12A5, BOLA2B, WIPI1, FBL, LGALS8, ZNF778, SYNGAP1, SLC29A3, TSLIG2, PLEKHG3, CTIF, E2F7, TRMT5, PGAP3, ZDHHC2, CHRNA4, HHAT, AIMP1, NEK7, FUT8, ZNF584, PMS2, DNASE1L2, CYB561D1, RDH13,
ING4, LIMD1, NANP, SHISA9, C21orf91, LRP8, TRIM73, C2CD3, STXBP6, URB2, ACTR2, XRN2, REM2, AIG1, L3MBTL1, ASMTL, FAH, METTL16, ARHGAP21, MOB3B, LIME1, SPTBN1, CLPTM1, UNC50, ZNF503,
INTS12, AVL9, MTOR, EDN1, ASH1L, COMTD1, DRC11, SPTBN4, RTL8A, TRIM35, PODNL1, BBIP1, ZNF830, TRIM65, FRYL, LGALSL, TOP2B, ORMDL1, PPP1R13B, FBXW4, ALDH4A1, ESRRA, ABI1, ZNF33A, NUDT9,
PPP6R3, PSMD1, REEP2, SOX18, CEP152, RASAL2, ZKSCAN5, TMEM14C, NFKB2, USP40, QRSL1, C5orf15, SLX4, NCBP3, APOL1, ARAF, ATL3, GMEB2, CCNL2, TMEM98, DOK5, SARDH, PTPN18, NRIP1, LCK,
DNAJC13, GLRX5, JADE2, TXN2, CCDC126, SEPTIN9, NTN1, SLC30A6, RHOG, ZNF747, ANG, ZNF343, NSD2, CSNK1G3, SETMAR, LSP1, POLR2A, ENOSF1, NELFA, ANKRD23, MAN2B1, ARMC1, MORN1, SMARCD2, SEPHS2,
ZNF500, ZNF623, PDGFRB, B4GALT4, USP42, ZNF12, EDEM1, MAFA, DYM, PWWP2B, MYH9, SLC25A43, CDYL2, TPK1, SETD7, TM9SF4, RTN3, TENM2, GABRB3, HABP4, ZNF511, SPATS2, GNE, LMAN2L, SUMO4,
SLC25A12, NPEPL1, EDARADD, SMIM15, S100A4, MAML1, ZNF513, CKAP2, RELL1, COX5B, RALA, CUL7, ATP9A, PSKH1, SENP1, PSMB9, SHARPIN, MND1, MCRIP1, CXXC5, EVI5L, LGALS3, UQCC2, LHFPL2, ZC2HC1A,
EEF1AKMT2, NOL4L, RMND5A, AFAP1, NACC1, CTC1, ACVR1B, GNL1, TMEM127, RGS9BP, RTL8B, SEC62, TSEN2, ALG13, AUNIP, TMCO4, RPAP2, BRF1, DDX5, TIPIN, AAMP, MEIS1, THAP12, TMX4, ZC3HC1,
SMARCC1, MAGEA3, SUSD6, PRKD3, GFPT2, ERGIC3, GDAP2, ZNF275, MTMR3, ZNF211, GOLGA7, RDH11, IL4R, ZC3H3, MSH5, VTA1, NSMCE3, ING3, ARIH2, BCL11B, RNF41, IPO9, SPG21, USP3, KLHL29,
SLC25A42, UBAP2, KIAA0930, CACNA1H, SIX4, GINS3, QTRT2, OXSR1, RAD23B, CDKAL1, PPIF, TMEM63B, KCNJ3, PHF8, COL5A1, CDHR1, SLC2A11, ZCWPW1, SUCLG1, CARD16, DNM1, PNO1, TCEAL9, IFI30, FAM13B,
LYSMD4, NUP43, PLS3, EIF3A, PCBP2, WDR33, C1RL, KRTAP2-3, ZMYM4, CGNL1, SGO1, EPC2, PICALM, ANXA8L1, NDUFAF4, GNB1, PARVG, LNP1, XPO4, SLC25A14, HMCES, APBB2, KLHL7, MTMR11, ZNF473,
DIRAS1, PDE12, CCDC6, IKZF5, TPBG, VPS35, BICDL1, WNT5A, PPM1D, WDR76, DHX34, CLASP1, FRY, TRMT2A, BAK1, MUC3B, NAT9, PDCD4, ACVR2B, NSMAF, EPOR, ARID3A, CROCC, IFT20, IFFO1,
DDX52, SSBP2, CCNK, MUTYH, UTP3, AJUBA, RAD23A, APBA2, TPST2, IAH1, MRPL36, PRSS2, PRDM2, APOBEC3F, C3orf18, DUSP18, LZTS1, TMEM263, RNF168, SULT1A3, ATG16L1, PIGT, ERC1, CDK19, ZNF580,
TPD52L2, BAZ2B, RAB9A, MAMSTR, IDE, BAIAP2L1, MDC1, GORASP2, EIF3J, SRPX2, PM20D2, PECR, ZNF618, USP54, TRAPPC9, EPB41L5, RNF139, STT3B, KIAA0513, RAD18, IRX3, CARMIL2, SNX33, TXNL4B, MISP,
SMTN, NDUFB8, CTNNB1, PBDC1, MED22, VBP1, ARHGDIA, MIMS2, NDC1, ZNF850, TBK1, IGHMBP2, SMIM20, PSMC2, S1PR3, ETV6, DGKZ, BORCS6, SYDE1, INPP5F, AGO3, TMEM192, BCL3, PTGR1, NEK2,
ELP4, AIFM1, GPSM2, GOLPH3L, FOXJ3, DDX55, FRS2, PTPRU, TBC1D5, NINL, RETREG3, COX6B1, MC1R, BRF2, SRBD1, FKBP14, CAMSAP1, DGKQ, ZNF45, CHD6, CAB39, KLK6, SUMF2, SETD1B, STAMBP,
SETD9, UBXN7, DESI2, ZNF652, AAGAB, DDIAS, SOS1, KCTD13, DHRSX, RSRC2, FAR1, USP11, DOCK2, SLC35A5, GLB1L, TRAPPC12, ABCD3, SWAP70, APPL2, AGAP4, LTBR, CCNA2, ENGASE, NUDT16, NOC2L,
SEPTIN5, ABLIM3, MAN2B2, RERG, ADORA1, PLIN2, TTC9C, HOXB13, CARD11, ATG3, EFHC1, UBE2A, NAA60, RASGRP2, LRRC41, KIFC2, NECTIN1, BCAS3, PIGG, PLPP2, TXNL4A, CCDC8, ZSCAN18, ZNF226, EHBP1,
SHCBP1, PEAK1, TNPO2, BTF3L4, RIN2, POLR2M, JAGN1, ZNRF2, MBD5, GPATCH11, THRAP3, RNF111, ERI1, NOL11, FYN, TIGAR, FOXC1, PHIP, FGGY, TMSB15C, MRPS9, AZIN2, SEC23B, VPS26C, RALGAPA2,
DFFA, HIC2, FAIM, MARK2, SOX17, VARS2, PLEKHA3, ZNF516, ZCCHC14, ST13, PLAGL2, TBCEL, SLC66A1, USP37, FBXO5, GOSR1, ULK3, RTL6, RO60, MRPL18, SRSF3, PIP5K1A, CDC20, PHF13, ADRA1B,
COG4, ALKBH3, MINDY2, DOT1L, CRYBG2, SERPINF1, TESC, PTPRJ, DDX23, SESN1, NUP58, CYP2R1, GLYAT, MTERF1, USP14, EPS15L1, CCDC9, MAPRE2, PIK3R4, HNRNPA1, RAP1GAP, CCNL1, MTF2, RETSAT, PRDM4,
CNBD2, ZACN, PDE1C, FAM110B, DGLUCY, SOAT2, CPLANE1, ZNF227, LCN2, PATZ1, KANK1, U2SURP, CRK, NCOA4, BRPF3, PLAT, DST, TMEM54, ATRX, CDR2, SLC13A3, CUL1, RWDD2B, RNF115, GEN1,
SLCO4A1, RPAIN, OBSCN, HPS5, CHPF2, HSD17B8, GLMP, ZDHHC11B, RBM4, ABCC3, NOX4, PDIA4, CAPRIN1, MED20, TLX2, ZNF558, SMAP2, RNFT2, VPS8, MYO6, SERBP1, CEP78, PUM2, GTF2B, STPG1,
MZF1, GMNN, RPS6KC1, PACS1, TPX2, COA4, DAAM1, LKAAEAR1, TMX1, TMEM184A, SLC25A2, VPS4B, BTBD7, STARD7, HPS4, SMCR8, TENM3, STOM, HSP90AB1, AEN, WEE1, IPO5, CTDSP1, DCLRE1B, GHDC,
TMED8, ISCA1, TTC8, ZNF239, PHLPP2, ZNF641, TTC9, HEXD, HTRA3, PTRH1, MED13L, ACIN1, NICN1, TACC1, GAK, PAQR7, WWTR1, SLC25A20, CDC42SE2, DHDDS, TIGD1, LAS1L, METTL2B, MYLIP, LCTL,
IMPA1, ADAMTS15, BICD2, NUDT6, ATN1, OSGEP, AGPAT2, USP32, GATAD1, TNFRSF21, ZNF524, RALGAPB, ING1, DYNC1LI2, SLC16A3, CACUL1, LPAR5, ZMYM3, TWIST2, USP28, BUD13, MYT1, RPP21, GRAMD4, FEM1B,
DCP2, EDA2R, RNF214, ATF5, ZNF84, SEC24D, ZNF530, FBXL16, MSX1, NLRX1, EME2, GNPTG, FAAP100, TOR1A, ZNF655, ZNF326, RPH3AL, ATF6B, RNF166, GGTLC2, KLHL5, DSTYK, POLK, ANKHD1, BMP7,
PIP5K1C, ABTB1, CLCF1, CDCA7, AFDN, ZSCAN2, SLC35A1, GRK6, S100A6, ASPM, TREH, SMARCA5, TMEM80, UBXN8, NPTXR, TSPAN33, SRRD, TNFRSF14, SEC14L1, SENP3, YARS2, BRD7, SCARB2, RYR1, PPM1B,
DHX32, JAM3, SCML1, HIVEP3, MAPKAPK5, IER2, USP13, OLFM2, HMGA2, BHLHE41, SPOUT1, BUB1, ZHX2, XCL1, PIK3IP1, ITGB4, TPR, CALCOCO1, EMX1, OSBPL3, TGFBR3L, SNX2, SRSF4, ARHGAP32, PSMF1,
DNAJC17, PRR14, REEP6, DBF4, RNF217, CORO1B, TRIM26, ARPC1A, FAM234B, FAM81A, KHDC1L, BORA, VAMP1, NXPE3, RAPGEF2, AKAP12, CDIPT, TLR4, EFCAB14, MAP3K9, PIGN, FGFR2, CENPU, THEM4, ATM,
REST, RTEL1, RHBDD1, RHEBL1, SGCE, PLGRKT, ACAP2, STK36, SALL2, ARPC4-TTLL3, ATPSCKMT, MPP3, KDM3A, RORA, KIF2A, HEG1, BCLAF1, MPND, ZKSCAN8, TONSL, MANF, NCAPG, TMOD1, LAMA1, MAP3K11,
SCO1, TBC1D16, SHLD2, SLF2, SLC38A12, SGTB, PTPN4, ZNF646, CDC25A, LRRC27, CFAP298, SLC6A16, RPL22L1, IFITM2, SLC40A1, MTPAP, RAD17, CGB3, BMP2K, NAB1, DLK2, SPANXB1, AASDH, PIP4K2A, CPEB1,
ARMCX3, NRDC, DLC1, CLEC16A, C8orf82, AMPH, MUC4, TSHZ3, ACVR1, SLC75A1, KLHDC10, YTHDC1, RILPL1, ULK1, COG8, RNGTT, MAP4K5, AKAP13, ZNF266, BTBD19, ASCC2, MPHOSPH8, TCF7L1, IFT88, FAM107A,
RBBP6, IRF2BP1, PINK1, SPICE1, BRAF, BBS4, IQCC, GOLGA1, NKTR, DECR1, DTNA, DYNC1H1, FAM241A, ABL1, KLHL42, SNRPB2, CCDC120, ACAA1, MORN4, NDUFAF6, SBNO2, ANKRD17, MIS12, NOVA1, TFEB,
GPC6, TNRC6A, GEMIN4, LCOR, SDCBP, MANBA, RDM1, XTBD1, ASDURF, PPARD, ZNF416, FOXA2, FOXRED2, NOL8, C3orf38, LAMP2, WDCP, FZD5, DDX3X, LCMT2, SPRYD7, PDPK1, CSTF2, CLNS1A, RAET1G,
RRP9, BAZ1A, OXSM, GTF2A1, ZSCAN22, SRD5A1, COQ7, PLCXD1, TRIP12, TOMM40, SNTA1, ACKR3, RAB22A, ANKRD34A, HMG20B, C1orf74, SBNO1, OSBPL2, ALMS1, ANKRD29, DAZAP1, CCDC136, RGPD8, MTMR10, TUBA1A,
UPF2, UBA3, SUPV3L1, CEP164, MED31, EIF2B1, ADAMTSL5, MRPS26, CCSAP, HECTD4, HACD2, PCM1, DPF1, EFEMP1, HDGFL3, RNF38, SAV1, NFYA, PXK, GNAS, JPH4, ARRDC3, CPSF7, PRCC, TMEM223,
TBCK, HPCAL4, SMIM26, CHFR, KIF1B, CCDC106, MEGF8, PBX3, ZBTB24, RARS2, ZNF568, PER3, HS1BP3, SMIM1, RNF227, SUV39H2, ATP6V1C1, NDST2, ACYP1, ZNF662, TXNDC9, QTMAN, RBFOX2, TBC1D9, UBL3,
ATP5F1A, MTMR4, CNTNAP1, EMC9, ILRUN, ENDOV, AKT1S1, ENTPD4, SACM1L, RAB5A, FAM171A2, ATP2A2, KRT34, SEMA3E, SCAMP4, AMBRA1, ARHGEF16, NOA1, CD109, OSGEPL1, NKD1, MYL6B, RABGEF1, LIMK2, HLA-C,
ARHGAP35, PKDCC, NDFIP2, YIPF5, TNFAIP8L2-SCNM1, PDK2, XYLT2, TMEM121, ST3GAL3, HMOX1, HNRNPL, EDA, WDR89, NAF1, CNOT10, HYOU1, PRSS16, NDFIP1, TIAM1, KBTBD6, FGF13, DHX29, FUT1, MOGAT1, NFATC4,
ZNF700, AARS2, TEX2, TRIM32, BAG1, ZNF445, CDC34, MAD1L1, SHOC2, TBC1D31, CABP7, MAN1A1, ZP3, SUCLA2, ARNT2, KLHDC3, ZNF185, ZMYND19, PLA2G6, NATD1, PHB2, PRTFDC1, AMER1, SPRED2, HPRT1,
ALKBH1, APOBEC3C, NUP160, SDAD1, VPS13B, ENTPD7, HOXA9, GABBR1, UBE2Q2, HOXB5, FDXACB1, MTX1, RARG, BORCS5, UBE3C, LRRC4B, SUFU, PTCD2, MSRB1, P4HA2, CASP6, CHCHD4, ZNF518B, SNPH, KIAA1217,
TRAF5, BROX, ZNF337, CABLES2, RIOK1, ADPRHL1, WDR19, MAGI1, GPBP1, MRPS5, HTATSF1, INCENP, EPB41L4B, C11orf96, ZNRF3, RECQL, AIDA, SHMT2, WDFY2, TLK1, LRP12, CLIP4, DDAH1, PPP1R15B, ZNFX1,
RAB2B, CCDC77, ZFAND5, CNTRL, NPC1, TMEM255A, WDR7, LMTK3, IL18BP, KALRN, HERC4, TMEM141, PSMB8, PMAIP1, PARP6, RAB32, WDR48, VPS53, ZNF283, RASD2, NOVA2, USO1, ZDHHC5, ARMC5, PIR,
LGMN, CHRD, KIF20B, NSUN7, CRMP1, LOC102724560, OSBP, TOR1B, PIK3R1, CHAF1B, DUSP15, THUMPD2, PAAF1, STARD3, CSNK1G1, HEATR3, POLR3A, CEP97, HOXC4, INSIG1, MOB3C, WFDC3, FLNB, JMJD4, RPP14,
GRK2, PIK3C2B, PHYHD1, FAM111B, RITA1, USP6NL, LRRC57, TRIM21, ZNF19, REPIN1, STON2, HSD17B11, ZNF620, SAMD1, PHLDA2, HSCB, ARHGEF7, HADH, TMEM52, ORAI2, TMEM44, KISS1, C19orf73, PIGV, ID2,
RRAGD, GPC2, FBXW7, ADD1, PAX5, MEX3D, POLR1B, IFI16, INCA1, C5orf22, FUCA1, RNASEK, RASSF8, COPRS, KMT2A, CCDC74A, KCTD6, MRPL43, ATL2, LBR, CNFN, ELFN2, CNKSR3, C19orf47, LDLR,
SESTD1, PDE6D, CRADD, IL10RB, ATXN1, CLASRP, MLYCD, TMEM107, TLCD1, SRPRB, TMCC1, PTP4A2, CALM1, YKT6, NR2F2, SLC31A1, CRLS1, PPP1R3E, SQLE, DIS3, RPGRIP1L, DELE1, RAB17, PITX2, ZNF701,
RPRD1A, TPI1, VPS13C, NELFCD, SUN1, TFB1M, HELZ2, C1orf52, ZNF189, NFKBIA, PEX3, THRB, LRBA, GLIPR2, TENT4B, TANGO6, CLDN12, PTK2, CTSV, E2F3, ARFIP1, TMEM25, DCAF1, SEC22A, SCAF4,
PLD4, ACSL1, MFNG, CARS2, NKX3-1, RBMS3, NR3C1, TRA2A, ARTN, VPS54, HDHD2, SEPTIN3, KMT5B, GOLGA8B, ZNF397, DLAT, BUD31, GLO1, GSTO2, BKGD, STRADB, CASK, TDRKH, BLVRA, JDP2,
ADH5, APOBEC3A_B, EIF4E3, ABHD17B, ACBD4, PRDM15, MAN1C1, GABPA, AKAP17A, LATS2, TAPT1, CYP26B1, PIAS3, FAM222B, DENND4A, CASZ1, RNF157, ANO6, TRUB1, ASTN2, RAVER1, ABCA7, BDH2, ZNF687, TFCP2,
TMEM128, PAQR8, SELENOI, ADGRE5, SLC2A6, CCZ1B, HPS3, BCOR, F8A1, DCHS2, ZNF691, LDLRAP1, DDX51, C9orf72, DCUN1D3, ETFDH, RYBP, MAN2C1, RBP4, ZBTB18, CPA5, COG7, THNSL2, ATP6V1D, PRR5L,
PSD3, SMARCAD1, MTIF2, KLHL2, COPB1, KANSL1, SAMD11, TBC1D25, CAAP1, SC5D, ZC3H7B, TMEM38B, MYC, WBP11, AGAP6, AVPI1, MBD6
